Organism: Homo sapiens
Source: Harmonizome dataset LINCS L1000 CMAP CRISPR Knockout Consensus Signatures
Set type: gene perturbation
Association: gene-gene associations by differential expression of gene A following perturbation of gene B
Measurement: gene expression by L1000 assay

Increased expression (250):
CASP10, TFF1, AGR2, S100P, TSPAN8, USP7, LYZ, PEG3, PLN, CPVL, LGALS13, DNAJC12, NPY1R, HBB, PRKACB, GIMAP6, MMP1, C7, FABP4, ADO, RNF144A, MFAP5, ICAM2, ABCA8, EEF1A2,
CAV1, CLGN, TCIM, HOPX, PIP5K1B, CCL5, MS4A4A, DLK1, ALDH1A2, DKK1, SRPX, NAT1, DHRS2, DPYSL3, CXCL12, MRPS16, SERPINB6, HERC5, ALDH1A1, MYH10, DPYD, COL15A1, DES, NLGN4X, HOXC6,
TIMM9, FXYD3, GALNT6, THBS1, PBX1, GIMAP4, ARHGAP6, AKR7A2, SLC6A8, EVI2A, GULP1, FYB1, NELL2, ATRAID, CRISPLD2, CCR2, IGF1, RGS10, MOXD1, PYCARD, ADGRG6, DCN, KLF10, LPAR6, PLXNC1,
GUCY2C, VWF, AKAP7, STEAP1, CHRDL1, JCHAIN, CXCL5, MS4A6A, AXL, SLC44A4, QPCT, SH2B3, ZNF217, CHN2, PRKCA, LGALS1, FCGR2A, COQ8A, JAM3, NID1, SLC39A8, IRS1, MYH11, ANXA6, EMP3,
CCNB1, ECI2, FGL2, CADPS2, ADGRG2, LAGE3, MMP7, GREM1, ALCAM, CDC20, GSTM3, CARHSP1, CD36, TSPAN13, CHGB, ROBO1, GCA, LY96, FYCO1, ITGA4, EIF5A, SORD, LMOD1, ANXA10, PTK6,
SELPLG, MFAP4, LY86, IFI44, TXNIP, GALNT7, RNASE6, EIF2AK2, BIRC3, GOLPH3L, TNFAIP2, NDN, LGALS3BP, IL13RA2, TBC1D9, OIP5, CTSE, DLGAP5, CD93, STAT4, CD300A, KANK2, ADGRE5, RNASET2, VKORC1,
IFRD2, TRIM14, DET1, EIF4EBP1, GLOD4, HOXB6, MMD, NELL1, C1orf115, IL32, CNN1, BAD, CYP1B1, NSL1, MX2, HCLS1, ISG15, TUBB6, PCSK1, CD302, LMO2, THYN1, TADA2A, CTSS, BIRC2,
RHOT1, KYNU, LAMA2, CD96, BTN3A2, MERTK, RNASEH2A, DAPK1, SORBS1, MYRF, MYRIP, FILIP1L, PDGFRA, BCL11B, OLFML3, CDCA4, PDK4, CTSK, HTR2B, CD3D, NQO2, AOC3, ERLIN2, ITK, CASP8,
CYBA, GPRASP1, OAS3, HMGN4, CST3, ASPN, ADRA2A, INTS6, NIBAN1, SIDT2, DCXR, PIEZO1, ODAM, SYNGR2, ERI2, SCUBE2, FA2H, ACP6, C1R, NME4, TMEM14B, NTS, IQGAP2, IL15, LIPT1,
ESR1, DPT, CDCP1, PIP4K2A, BIRC5, SLC35A3, SPAG16, TMSB15A, SOAT1, MCUB, CDKN2C, COX7A1, PRKCQ, HMG20B, TM4SF4, ZCCHC24, AKR1C3, GRK5, RLIG1, GZMA, MUC5B, SPARC, ID1, C1orf54, BST2

Decreased expression (250):
PUF60, CHI3L1, PTN, KRT14, KRT5, AUTS2, CRABP2, BBOX1, RGCC, KRT23, S100A2, KRT17, FOLR1, SCGB2A1, SCRIB, MET, VTCN1, SLC1A3, EYA2, DUSP2, CYP4B1, PROM1, TACSTD2, KRT15, DNAJA1,
ORM1, KRT6B, EZR, BTG3, EMP1, RIDA, HP, PNN, MMP9, PPP1R16B, EREG, PPL, CHD7, MYO1B, KRT6A, FGG, LOX, FMO3, FOXG1, EPHB2, SENP6, SIRT3, FGA, S100A9, HSPA5,
NDRG2, MRPL13, AGAP1, CD81, TUBA4A, DOK5, RUBCNL, FOXD1, GSR, FGB, AMDHD2, CP, STC2, RSRC2, KHDRBS3, ZIC1, CRLF1, BOP1, TTYH1, FOXC1, SPATS2L, SCGB1D2, C21orf91, PEG10, TSPO,
KLF6, CD200, IPO13, PCLAF, YWHAZ, BIK, SFTPB, GABRP, AKAP9, IGSF3, TRIM29, ZNF195, MCM2, ENTREP1, SERPINB5, LYN, EYA1, PAPSS2, TIMM22, PAX5, CPM, ASPH, SPRR3, PI4KA, NDRG1,
DSP, ADAM10, DTX4, PERP, NAV2, TTR, GRK2, DUSP11, TMEM259, GGH, TENM3, PLAGL1, AREG, DCTN6, CA12, UBR5, FGF9, IL17RB, CSRP2, PHIP, SERPINB3, CA2, CD59, STK26, TCF4,
ATP6V1C1, S100A8, PTPRE, MFGE8, C4BPA, HSPA9, DNAJC2, LGALS3, H2BC5, RAB1A, KIF1A, PLXNA2, ZNF395, AGT, BMAL1, BTG1, SWAP70, LYRM2, PKD1P1, FABP5, USP25, ABHD17B, KLK7, PLXNA1, CALML3,
GSTA1, CTNNA1, CELSR1, RGS16, MPC2, PAQR6, FRS2, CLU, GPAA1, NEFM, BCAS4, TGFBI, ELOC, NOTCH1, RIMS3, CAMK2B, ADGRA3, VTN, IFNAR1, CRYAB, KCNJ15, PTK2B, KRT16, TRAF3IP2, GGTLC1,
GLUL, ENY2, GSN, EMC2, MARCHF6, TUT4, SCGB1A1, ZFHX4, CASK, EPS8L2, PLXNB1, LHFPL2, DDX21, CNTN1, ANKRD11, MTSS1, CRABP1, BPGM, H1-2, GRAMD4, EDN1, EFR3A, SLC2A3, ID4, HDHD5,
HSPA8, RTN2, EEF1D, TPST2, FBN2, NNAT, PMAIP1, SPRY2, DUSP8, TSC22D1, CUL1, HMGN3, ZC2HC1A, TRIP6, HPN, RAB6B, PRODH, LY6E, EIF3H, HSPH1, PGGHG, MICAL3, SLBP, SDC3, MYC,
EHHADH, NFKBIA, GGT1, NPIPA1, PRSS21, NCAN, FADS3, PKM, TCTA, SERPINB2, HSPA1A, WDR91, ATP6V1H, GABRE, ASXL1, UFD1, SIX2, TFRC, SCARA3, EPAS1, COL9A3, MPZL2, MICALL1, FGF1, SCD5

Gene set: TNFSF18
tumor necrosis factor (ligand) superfamily, member 18. The protein encoded by this gene is a cytokine that belongs to the tumor necrosis factor (TNF) ligand family. This cytokine is a ligand for receptor TNFRSF18/AITR/GITR. It has been shown to modulate T lymphocyte survival in peripheral tissues. This cytokine is also found to be expressed in endothelial cells, and is thought to be important for interaction between T lymphocytes and endothelial cells. [provided by RefSeq, Jul 2008] (NCBI Entrez Gene Database, 8995)
Link: https://ncbi.nlm.nih.gov/gene/8995
